LFM-A12
Homo sapiens, Enrichr library LINCS L1000 Chem Pert Consensus Sigs

Set type: genes differentially expressed after treatment with a drug or compound
Resource: https://maayanlab.cloud/sigcom-lincs/#/Download

Up-regulated or higher (245):
MAN1C1, LDB2, GALC, FRY, CDH1, CP, PCF11, CLEC2B, FARP1, RCBTB2, PBX3, PPP1R3C, TGM2, LGALS2, SNCAIP, MLLT3, CPB1, BHMT2, PXN, PLD1, MYO6, CD14, KRT15, GSTA4, GSAP,
ALDH1A1, FNDC3B, GCLC, RAB33A, TIMELESS, CDC42EP4, CAPN2, MYH10, SLC2A10, RBPMS, ECM1, CLU, EIF4G3, CCR2, C2CD5, DUSP10, LTF, TSPAN8, NEO1, CTNND1, GZMA, PPFIBP2, GNE, SPART, SAMSN1,
NKG7, RFX5, FANCG, FRMD4B, ADGRL2, C2, GZMK, MEIS2, GNA14, ELP1, KCTD12, UBR4, DEPP1, AHR, ZNF185, EPS8, RPS6KA5, AKR1A1, RBM47, SLC47A1, COL5A2, PRC1, ZNF512B, CXCL9, FCGR2C,
RGN, TSPAN12, MAST4, PALMD, TACSTD2, SALL1, CXCL10, VNN1, RIN2, HERC1, HMGN3, COBLL1, FRZB, HSPA4L, ZWINT, AIM2, TLR4, PI3, EPHX2, PHACTR2, COG2, MAP7, COL4A5, COG7, SUOX,
CANT1, DNAJA3, APOL3, JCHAIN, PGAP3, TYMP, CSTA, EPHB6, ID1, NHERF1, DNAJB6, FCER1G, KANK1, AKR1C1, PCLAF, FGL2, AKR1B10, PIR, TNFRSF21, USP6NL, CTSH, TNFSF10, MELK, C1QB, BHMT,
RGS5, TMEM45A, MEIS1, TOX3, LGR4, RGS2, TRIP6, CRYBG1, LYZ, FLOT1, PCBD1, CXCL11, ARHGAP12, KMO, TBC1D8, PLEKHF2, AQP3, PDGFD, DEFB1, TXNDC9, EMP3, NR2F2, SLC15A2, FANCL, PPP2R5E,
MGP, SLPI, CD8A, DUSP5, RXRA, WEE1, GBP1, MLLT11, ARMCX1, MZB1, FAM117A, SOCS1, S100A8, FCGR2A, RESF1, ADAM28, RCAN2, CAPG, TMEM176B, HMGCS1, PTK2, GATA2, HLA-DQA1, SPRR1B, LDOC1,
PLCB1, ABLIM1, HOPX, AKR1C3, PERP, ARHGEF3, CYB5A, TRIM29, GATM, PBX1, HOXB2, BMPR1A, VCP, CX3CR1, GUCY1A1, TDO2, TMEM14A, RAPGEF5, RTP4, CASP10, DACH1, CFI, TFEC, TBC1D9, HSPA2,
MAOB, APOC1, MS4A6A, KRT16, LMO2, KRT6A, BEX1, ID4, LIMCH1, CCL5, PSMD3, FXYD2, IRF8, PPL, SLC27A2, PIGB, MAGED1, ABCF1, ERBB2, YTHDC2, SGMS1, NEDD9, SVIL, MYOF, ALDH2,
APOBEC3G, HSPB8, AFF1, AGR2, MED24, P4HTM, PLAAT4, PLXNC1, TLK2, KIF20A, EXT1, RGL1, GPX2, SCPEP1, DPYD, KYNU, CCL19, LPAR6, APOL1, ADGRG6

Down-regulated or lower (247):
MT1F, ATP1B3, MYL2, GAP43, TYRP1, LPL, GCG, NCBP2, SGCE, EPB41L4B, EEF1D, SRPX, ARPP19, S100A10, MT1H, FHL1, GTF3A, DNTT, TNFAIP6, EGR3, PAK1, UPP1, SLC7A11, PDGFA, DDIT4,
CD9, MME, CLEC2D, CXCL2, DSP, ZNF281, VPS28, FABP4, CMC2, FOXO1, ZNF804A, LDB3, MMP10, L1CAM, PLP1, ACTN2, SCD5, STC2, BOP1, POLR2I, PRSS21, TPM3, IL1A, RAD23B, MKNK2,
SCNN1A, SPOCK1, TNNT1, GOLM1, FABP1, PTX3, ARL4A, CYBRD1, CKM, IFI6, CHIC2, MID1IP1, ZNF423, RPS6KA2, CGGBP1, ACP1, EDF1, R3HDM4, COX6B1, CYCS, CAV1, MAGEA6, PNMA2, FCMR, HAS2,
KLF6, HOMER1, ASNS, GNAI1, FKBP14, NAP1L1, COMP, CLNS1A, CAMP, RBP4, DEFA5, TCL1A, DNAJC15, PTGS2, CRABP1, NOLC1, ITM2A, PTPRE, G0S2, G3BP1, CD19, MXRA7, CHPT1, SMC6, AUTS2,
SPINK1, PLBD1, LSP1, LIF, SRPX2, CHI3L1, ZIC1, MT1E, MUC2, ATP10B, MEP1A, RPS25, ATP1A2, FBXO11, NHP2, GPI, NFATC3, TUBB2B, DLK1, MLF1, PHLDA2, RUBCNL, GPM6B, KRT19, PLLP,
CHAC1, LEFTY1, LIN37, MDK, CNBP, CFD, BIN1, AREG, CRISPLD2, NLGN4X, ZBTB10, MT1M, MYL12B, SLC26A3, AK4, CD52, RGCC, POLR1D, SST, ITGB1BP1, SLC39A14, COL11A1, GABARAPL2, BCAT1, GNAS,
MMP3, SPINT1, ZBTB18, INHBA, TUBB2A, NMU, ARG1, RPS5, TNNC1, PRAME, CA4, PAX5, HNRNPH1, MT1X, NEBL, SH3BGRL3, CDH17, FGF2, MT1HL1, TBPL1, VPREB3, ZMAT3, DKK1, NKX2-2, CXCL3,
ASAP2, KLF2, HAPLN1, EIF2S3, IGFBP2, GOLT1B, PSAT1, CSNK2B, CXADR, TMEFF1, GYG1, BPI, MYL12A, ODC1, MAP1LC3B, REG3A, EIF3D, CSRP2, HP, EGR4, GPM6A, PDZD2, CXCL8, CEBPG, SCG5,
ATF3, PENK, CEACAM8, APOA1, COX4I1, RBM38, ALDOA, EIF3H, ASS1, POLE3, PADI4, EIF3F, CDV3, HAT1, APOD, EIF1AY, MICAL2, ATP5F1E, RAB6A, B4GALT6, ATP6V1D, BTG3, HSPA8, APOB, CHGB,
MAB21L2, PHLDA1, MAGEA3, SI, TEX10, NUTF2, ANXA3, RTRAF, TUBB6, HPCAL1, PCDH9, MOB4, LOX, OPHN1, DEFA4, FBXL12, ETS1, MMP12, CCNI, IFITM3, PKIA, EIF3G
